# CPD001 MCF7 6H-dexamethasone acetate-10.0

Organism: Homo sapiens
Source: Enrichr library LINCS L1000 Chem Pert
Set type: genes differentially expressed after treatment with a drug or compound
Resource: https://clue.io/

Up-regulated or higher (14):
ZSCAN16 ZSCAN12 ZPBP ZYX CCL19 ASMT FGA HLF APEH BBS9 ATP2B4 WFS1 ZZEF1 AK2

Down-regulated or lower (40):
- JAKMIP2 (janus kinase and microtubule interacting protein 2)
- DUT (deoxyuridine triphosphatase)
- ABCD3 (ATP binding cassette subfamily D member 3)
- MAPKAPK5 (MAPK activated protein kinase 5)
- TICAM1 (TIR domain containing adaptor molecule 1)
- WASHC3 (WASH complex subunit 3)
- ADSS2 (adenylosuccinate synthase 2)
- CFLAR (CASP8 and FADD like apoptosis regulator)
- POLE2 (DNA polymerase epsilon 2, accessory subunit)
- API5 (apoptosis inhibitor 5)
- DGCR6L (DiGeorge syndrome critical region gene 6 like)
- PIP4K2A (phosphatidylinositol-5-phosphate 4-kinase type 2 alpha)
- CHEK1 (checkpoint kinase 1)
- NPEPL1 (aminopeptidase like 1)
- BICD2 (BICD cargo adaptor 2)
- IL27RA (interleukin 27 receptor subunit alpha)
- KDM4B (lysine demethylase 4B)
- TMEM109 (transmembrane protein 109)
- ABCG1 (ATP binding cassette subfamily G member 1)
- SMARCA4 (SWI/SNF related BAF chromatin remodeling complex subunit ATPase 4)
- CRCT1 (cysteine rich C-terminal 1)
- HTR5A (5-hydroxytryptamine receptor 5A)
- DPT (dermatopontin)
- CAD (carbamoyl-phosphate synthetase 2, aspartate transcarbamylase, and dihydroorotase)
- LHCGR (luteinizing hormone/choriogonadotropin receptor)
- FZR1 (fizzy and cell division cycle 20 related 1)
- NRP2 (neuropilin 2)
- FERMT2 (FERM domain containing kindlin 2)
- AKT3 (AKT serine/threonine kinase 3)
- CXCR3 (C-X-C motif chemokine receptor 3)
- KBTBD2 (kelch repeat and BTB domain containing 2)
- GTF2H2B (general transcription factor IIH subunit 2B (pseudogene))
- SMYD3 (SET and MYND domain containing 3)
- AASS (aminoadipate-semialdehyde synthase)
- ARSJ (arylsulfatase family member J)
- RAI14 (retinoic acid induced 14)
- AHCYL2 (adenosylhomocysteinase like 2)
- MSX1 (msh homeobox 1)
- RTN3 (reticulon 3)
- PKP3 (plakophilin 3)
